Set: 3d MFM
Species: Rattus norvegicus
Database: Enrichr library TG GATES 2020
Set type: genes differentially expressed in rat or human cells and tissues after a compound
Resource: https://toxico.nibiohn.go.jp/english/

Genes (98):
- Mup4l1 (major urinary protein 4 like 1)
- Mcoln1 (mucolipin TRP cation channel 1)
- Smc2 (structural maintenance of chromosomes 2)
- Smim14 (small integral membrane protein 14)
- Mafb (MAF bZIP transcription factor B)
- Lrsam1 (leucine rich repeat and sterile alpha motif containing 1)
- Eif4ebp3 (eukaryotic translation initiation factor 4E binding protein 3)
- Lox (lysyl oxidase)
- Rnf217 (ring finger protein 217)
- Mcm6 (minichromosome maintenance complex component 6)
- Tcn2 (transcobalamin 2)
- Ugt2b34l1 (UDP glucuronosyltransferase 2 family, polypeptide B34 like 1)
- Fgl2 (fibrinogen-like 2)
- Lum (lumican)
- Mcm4 (minichromosome maintenance complex component 4)
- Pxmp4 (peroxisomal membrane protein 4)
- Pnpla3 (patatin like domain 3, 1-acylglycerol-3-phosphate O-acyltransferase)
- Paqr9 (progestin and adipoQ receptor family member 9)
- Hnrnpu (heterogeneous nuclear ribonucleoprotein U)
- Abhd2 (abhydrolase domain containing 2, acylglycerol lipase)
- Slc44a1 (solute carrier family 44 member 1)
- S100a8 (S100 calcium binding protein A8)
- Depdc1 (DEP domain containing 1)
- RT1-CE5 (RT1 class I, locus CE5)
- Saraf (store-operated calcium entry-associated regulatory factor)
- Dph5 (diphthamide biosynthesis 5)
- Pclaf (PCNA clamp associated factor)
- Usp46 (ubiquitin specific peptidase 46)
- Ccne2 (cyclin E2)
- Gclc (glutamate-cysteine ligase, catalytic subunit)
- Mt2 (metallothionein 2)
- Fabp4 (fatty acid binding protein 4)
- Dixdc1 (DIX domain containing 1)
- LOC102550606
- Col4a5 (collagen type IV alpha 5 chain)
- Acly (ATP citrate lyase)
- Fasn (fatty acid synthase)
- Bnip3l (BCL2 interacting protein 3 like)
- Incenp (inner centromere protein)
- Cped1 (cadherin-like and PC-esterase domain containing 1)
- Hsd17b7 (hydroxysteroid (17-beta) dehydrogenase 7)
- Adora2b (adenosine A2B receptor)
- Melk (maternal embryonic leucine zipper kinase)
- Cenpk (centromere protein K)
- Zfp189 (zinc finger protein 189)
- Cops9 (COP9 signalosome subunit 9)
- Abtb1 (ankyrin repeat and BTB domain containing 1)
- Lepr (leptin receptor)
- Cyfip2 (cytoplasmic FMR1 interacting protein 2)
- Bub1 (BUB1 mitotic checkpoint serine/threonine kinase)
- Tmt1b (thiol methyltransferase 1B)
- Ttk (Ttk protein kinase)
- Plekhf1 (pleckstrin homology and FYVE domain containing 1)
- Ptgis (prostaglandin I2 synthase)
- Mis18a (MIS18 kinetochore protein A)
- Gpam (glycerol-3-phosphate acyltransferase, mitochondrial)
- Me1 (malic enzyme 1)
- Mid1ip1 (MID1 interacting protein 1)
- Cyp3a9 (cytochrome P450, family 3, subfamily a, polypeptide 9)
- S100a9 (S100 calcium binding protein A9)
- Ddx39a (DExD-box helicase 39A)
- Syf2 (SYF2 pre-mRNA-splicing factor)
- Igf2bp3 (insulin-like growth factor 2 mRNA binding protein 3)
- Gpr146 (G protein-coupled receptor 146)
- Pcmtd1 (protein-L-isoaspartate (D-aspartate) O-methyltransferase domain containing 1)
- Rbl1 (RB transcriptional corepressor like 1)
- Cpt1a (carnitine palmitoyltransferase 1A)
- Spc25 (SPC25 component of NDC80 kinetochore complex)
- Mcm3 (minichromosome maintenance complex component 3)
- Jchain (joining chain of multimeric IgA and IgM)
- Foxm1 (forkhead box M1)
- Uhrf1 (ubiquitin-like with PHD and ring finger domains 1)
- Racgap1 (Rac GTPase-activating protein 1)
- Top2a (DNA topoisomerase II alpha)
- LOC100912031 (uncharacterized LOC100912031)
- Krt87 (keratin 87)
- Sh3bp5 (SH3-domain binding protein 5)
- Asf1b (anti-silencing function 1B histone chaperone)
- Elovl6 (ELOVL fatty acid elongase 6)
- Tcf19 (transcription factor 19)
- Rexo4 (RNA exonuclease 4)
- Plek2 (pleckstrin 2)
- Rrm1 (ribonucleotide reductase catalytic subunit M1)
- Dsc2 (desmocollin 2)
- E2f8 (E2F transcription factor 8)
- Esrrg (estrogen-related receptor gamma)
- Prc1 (protein regulator of cytokinesis 1)
- Nusap1 (nucleolar and spindle associated protein 1)
- Pbk (PDZ binding kinase)
- Slc22a4 (solute carrier family 22 member 4)
- Akr7a3 (aldo-keto reductase family 7 member A3)
- Jam2 (junctional adhesion molecule 2)
- Pcna (proliferating cell nuclear antigen)
- Enpp2 (ectonucleotide pyrophosphatase/phosphodiesterase 2)
- Pck1 (phosphoenolpyruvate carboxykinase 1)
- Omd (osteomodulin)
- Iars1 (isoleucyl-tRNA synthetase 1)
- Mrpl52 (mitochondrial ribosomal protein L52)
